Gene list: CPC006 SW480 6H-curcumin-48.0
Species: Homo sapiens
Database: Enrichr library LINCS L1000 Chem Pert
Set type: genes differentially expressed after treatment with a drug or compound
Resource: https://clue.io/

Up-regulated or higher (60):
- HTR5A (5-hydroxytryptamine receptor 5A)
- PPP2R5D (protein phosphatase 2 regulatory subunit B'delta)
- CA14 (carbonic anhydrase 14)
- CPNE3 (copine 3)
- ALDH18A1 (aldehyde dehydrogenase 18 family member A1)
- OR10J1 (olfactory receptor family 10 subfamily J member 1)
- ZNF83 (zinc finger protein 83)
- NPAS1 (neuronal PAS domain protein 1)
- CHML (CHM like Rab escort protein)
- MLN (motilin)
- NPHP4 (nephrocystin 4)
- KCND3 (potassium voltage-gated channel subfamily D member 3)
- ERBIN (erbb2 interacting protein)
- RRAGA (Ras related GTP binding A)
- RELB (RELB proto-oncogene, NF-kB subunit)
- WFDC8 (WAP four-disulfide core domain 8)
- IBTK (inhibitor of Bruton tyrosine kinase)
- CDH3 (cadherin 3)
- HBS1L (HBS1 like translational GTPase)
- NFKBIE (NFKB inhibitor epsilon)
- CACNB2 (calcium voltage-gated channel auxiliary subunit beta 2)
- YIPF1 (Yip1 domain family member 1)
- CMPK1 (cytidine/uridine monophosphate kinase 1)
- CNOT3 (CCR4-NOT transcription complex subunit 3)
- HUNK (hormonally up-regulated Neu-associated kinase)
- LETM1 (leucine zipper and EF-hand containing transmembrane protein 1)
- ZNHIT3 (zinc finger HIT-type containing 3)
- TGM3 (transglutaminase 3)
- PRNP (prion protein (Kanno blood group))
- KAT7 (lysine acetyltransferase 7)
- LHCGR (luteinizing hormone/choriogonadotropin receptor)
- LOC220594
- ID4 (inhibitor of DNA binding 4)
- IFI44L (interferon induced protein 44 like)
- ASB4 (ankyrin repeat and SOCS box containing 4)
- IGFALS (insulin like growth factor binding protein acid labile subunit)
- ZNF768 (zinc finger protein 768)
- PTMA (prothymosin alpha)
- KLHL9 (kelch like family member 9)
- KRT12 (keratin 12)
- ZNF821 (zinc finger protein 821)
- CCNC (cyclin C)
- CD44 (CD44 molecule (IN blood group))
- MELK (maternal embryonic leucine zipper kinase)
- KCNJ12 (potassium inwardly rectifying channel subfamily J member 12)
- EGFR (epidermal growth factor receptor)
- IDS (iduronate 2-sulfatase)
- PTK2B (protein tyrosine kinase 2 beta)
- ANK1 (ankyrin 1)
- RAB3GAP1 (RAB3 GTPase activating protein catalytic subunit 1)
- MARS1 (methionyl-tRNA synthetase 1)
- PPP2R5A (protein phosphatase 2 regulatory subunit B'alpha)
- PRY (PTPN13 like Y-linked)
- AAGAB (alpha and gamma adaptin binding protein)
- HUS1 (HUS1 checkpoint clamp component)
- IFT81 (intraflagellar transport 81)
- UTP14A (UTP14A small subunit processome component)
- BCAR3 (BCAR3 adaptor protein, NSP family member)
- PHC1 (polyhomeotic homolog 1)
- MTCL1 (microtubule crosslinking factor 1)

Down-regulated or lower (76):
BUB1 CDC40 NALF2 ALDH6A1 BABAM2 SLC38A7 GTF2E2 SGF29 AFF3 PLXDC1 CAST ANGPTL2 AP3S2 COLGALT2 ATXN7L1 DHRS12 ARHGAP28 USP14 NRF1 BMP3 DDX52 COG4 RNPS1 AMACR ERC2
GMCL1 IER3 SMNDC1 RUVBL1 EML3 IKBKB GHRHR CD6 MYCBP2 ARHGAP25 ASMT TBP PIK3R4 SLC22A1 CPNE6 GDI2 AHNAK PSMD10 DTNB SPAG7 APPBP2 EED DSG2 IL4R ADCK2
ACVRL1 CD4 TWF2 NTRK2 TMEM97 DUSP4 MAP2K3 VEGFD PAIP1 COQ8A AICDA CIRSR CSH1 ADO ST6GAL1 EPHX2 AMDHD2 GPAA1 CHD7 DEPDC5 DAB1 FKBP4 CD3G CAPRIN1 CASP10
CAPNS1
